NFKBIZ
Homo sapiens, CM4AI KOLF21J CRISPRi Gene Perturbation Atlas, Harmonizome

Up-regulated genes (225):
AANAT, ABCD1, ACOT1, ADM5, ALKAL1, ALYREF, ANKRD34A, ANKRD44, ANTXR2, ANXA5, AP2A1, APOL1, AQP6, AQP8, ASAH2, ATP6V1B1, AVPR1B, BACH1, BHLHA9, BMP5, BTD, BTNL9, C3orf22, CAPS, CASQ2,
CCL3L3, CCR8, CD28, CEP295NL, CIMIP2A, CLEC2A, CMAS, CNTF, CPA2, CPLX3, CYP2A6, DEFB124, DGAT2L6, DKK1, DUOX2, EBF2, EFCAB7, EIF5A2, ELAVL4, EMX2, EXT1, FAM240A, FGF12, FGF21, FILIP1L,
FKBP2, FOXE3, FOXF2, FOXO3B, FUT6, GALNT18, GAPDHS, GARIN1A, GATA3, GATA6, GMFG, GOLGA6A, GOLGA6B, GOLGA6L4, GPR132, GPRC5D, GRAP2, GREM1, GRXCR1, GSDMD, GYPE, H2AC1, HAS2, HDC, HLA-DQB2,
HSF4, HTR2B, HTRA4, IGF2BP3, IL11RA, IL18RAP, IL1A, IMPG1, INHBA, INHBB, IRF5, ISCU, ISL1, ITGB7, KCNC2, KCNK4, LCN15, LDHC, LIPJ, LMOD3, LRRC73, LY9, LY96, LYZ, LYZL6,
MAPK10, MIOX, MLXIPL, MNS1, MOV10L1, MUC21, MVP, MYADML2, MYBBP1A, MYMK, NDP, NDST4, NEU4, NIM1K, NKX2-5, NLRC5, NPIPA7, NPR3, NR2F2, NTPCR, NTSR2, OR10G3, OR2D3, OR2L2, OR52A5,
OR56A4, OSR2, P2RY6, PATL1, PAX9, PBX4, PCDHB11, PCDHGB3, PCDHGC5, PDZRN3, PEAR1, PGC, PINX1, PODN, POM121L2, POTEJ, PPP2R3B, PRIM1, PROX2, PRR19, PRR22, PRSS22, PSMD5, PTPRC, QRFPR,
RAD21L1, RASA4, RASEF, RNASE6, RNF25, RPE65, RSF1, RSPH4A, S100A12, SAA1, SAPCD1, SBSN, SEC31A, SELL, SERINC2, SETD1B, SFI1, SGSH, SHOX2, SIGLEC15, SIX6, SLC28A3, SLC35B4, SLC39A5, SLC44A4,
SLC51B, SLC6A1, SLC6A12, SLC6A17, SLC6A4, SMIM28, SMPD1, SNTB1, SPATA22, SPATA31G1, SPINK1, SPINK4, SPMIP1, SRSF5, SSTR1, STOML3, STT3B, SUDS3, TAS2R1, TCP11, TDRD9, TECTB, TEX26, TFEC, TLR7,
TMEM120A, TMPRSS11A, TMPRSS12, TNFSF13, TNFSF15, TNPO1, TP73, TPRG1, TRIM74, TRPV5, TTC9B, TTI1, TUSC3, UBAP2L, VRK1, WDR83OS, ZBED11, ZBED6, ZBTB8B, ZIM2, ZNF257, ZNF607, ZNF687, ZNF709, ZNF831
